Organism: Homo sapiens
Source: Enrichr library LINCS L1000 Chem Pert
Set type: genes differentially expressed after treatment with a drug or compound
Resource: https://clue.io/

Up-regulated or higher (199):
ABCC8, ABR, ABRAXAS2, ACADL, ACLY, ACOT9, ADAM20, ADAMTS2, AGPAT1, AGRN, AKAP17A, AKAP9, AKR1C2, ALAS1, ALDH7A1, ALG12, AMDHD2, AMHR2, ANGPTL2, ANKRA2, ANP32A, APBA1, APBB2, APOE, ARHGAP19,
ARHGAP22, ARHGAP28, ARL4C, ASAP3, ASIP, ATF7IP, ATP6V0A1, ATP6V0A2, ATRX, ATXN2L, BAP1, BAX, BEST2, BNIP3, BTF3, BTN2A2, C1orf35, C9orf40, CA12, CA5BP1, CACNA1D, CALCRL, CARD8, CCDC144A, CCKBR,
CCL8, CCNA1, CCNA2, CD164, CD1B, CD200, CD2BP2, CD38, CD3E, CDK13, CDKL3, CDKN2A, CDS2, CEP68, CEP85, CFH, CGREF1, CHD5, CHIT1, CHRD, CHRDL1, CIAPIN1, CLEC16A, CLU, CMPK1,
CNOT2, CNPPD1, COCH, COL18A1, COL1A1, COPS7B, COPS8, COPZ2, CPNE3, CREG1, CRH, CRISP1, CSNK1G2, CTBP1, CTBP2, CTSS, CXCL11, CXCR5, CYP2A6, DAPK1, DBH, DCLK1, DCTD, DDR1, DDX52,
DENND5B, DENR, DHRS12, DLGAP1, DMTN, DNAH3, DNASE1L3, DNMT3L, DR1, DSG2, DST, DUSP1, DUSP22, EFNB1, EIF2B3, EIF2D, EN2, ENSA, ETV2, EXOC7, FAM135A, FAM182B, FCGR2C, FKBP3, FLII,
FOSL2, FSHB, GADD45A, GHR, GNAI2, GNAI3, GRK6, GRN, GSC2, GTF2H3, GUCY1B1, GUCY1B2, H2AX, HBS1L, HERC6, HIGD1B, ITGB4, JMJD7, KAT8, KCNF1, KIF15, KIR3DL1, KRT10, LAMP2, LETM1,
MAP2K2, MAP3K4, MAPKAPK5, MIA2, MPIG6B, MTMR7, MXI1, NCR3, NFIB, NOP14-AS1, NOTCH1, NPTN, OPCML, ORC1, PAGR1, PATJ, PLPBP, PLS1, PMEPA1, POU3F2, PPIG, PPP3CB, PPP6R1, PRKCQ, PRPF18,
PRR5, PTGES, PTPN12, PTPRF, RAB31, RAB3GAP2, RADX, SLC17A7, SNHG20, SPP1, TCP10L3, TCP11L1, TEDC2, TRANK1, VCAM1, VWA7, WASHC3, WWC2, XIST, YBX1, ZC3H7B, ZNF816, ZXDB, ZXDC

Down-regulated or lower (154):
NALF2, NUP93, NOC2L, EIF2AK1, RECK, OXA1L, AGK, COLQ, FAM32A, CD81, CSPG5, ATXN1, LOC100170939, BIN1, CISD1, CCN1, FGFR2, CALML3, ARHGAP32, ADAMTS6, SATB1, ATP9A, ADCY9, RAC2, CCDC93,
DBP, CCNT2, USP14, AASDHPPT, CMKLR1, PREPL, ASGR1, DPH5, EP300, ATP2A3, TMCO1, MNAT1, MYO10, P3H2, NUSAP1, DMAC2L, RAB3GAP1, ELK4, ATP6V1C1, ADD3, GABRR2, NUS1P3, NPRL3, ACO2, ASF1A,
BCAM, CASP1, CLEC4M, GPR161, CAPZA2, ASB9, RPAP1, DDX3X, RPN1, CALY, ZNF395, SNTB2, PCM1, TRAPPC6A, CDK5RAP3, ARHGAP44, ELAVL1, HMG20B, LINC01565, FKBP1A, CLCNKB, ATP2C1, SMNDC1, APAF1, BMP4,
GNPDA1, CREB3L1, EMILIN2, HINT1, COA1, CTRL, DNM2, CAMK2B, FHL2, ARID4B, SLC25A46, TCERG1, HLA-DMA, GAL, VAV3, IFNA2, GAPDH, DNAJC4, DIPK2B, TAT, NOSIP, CHD3, DMP1, ATP6V0C, FBRS,
ARHGAP25, CLN3, METTL4, BAHCC1, CCHCR1, H3C8, FHL3, FBXO11, KCND3, FN1, DSP, DKK4, TUBB6, PTPA, CD4, RFX5, HLA-DRA, EIF4A1, AP1M2, CROCC, PGRMC1, BAZ2A, GPR137, PUM2, ACTR2,
BLK, METRN, HOOK1, KBTBD2, FOXM1, JMJD6, DAXX, GNPAT, ATG9A, ALX3, ASPN, KCNK5, DNAH17, ABHD4, FAM222B, ADCY2, ARAP2, ALDOC, APC2, HFE, CGA, PRR15L, DNAI2, ADAM12, B3GALT1,
NRP1, CD3G, MYOZ1, CTNND1

Set: CPC014 MCF7 6H-h7270-10.0
